Organism: Homo sapiens
Source: Enrichr library HDSigDB Human 2021
Set type: gene signatures collected for Huntington's disease research
Resource: https://www.hdinhd.org/

Genes (179):
ADAT2, ADGRL2, ADNP, APPL1, ARHGAP26, ASTN1, ATXN7L1, BBS1, BCAS3, CACNA2D1, CACNG8, CADM3, CDC27, CENPC, CEP68, CHMP1B, CHMP1B2P, CKLF, COPG2, CPSF6, CSRNP3, CTDSPL2, CUL4B, CUL5, CYB5B,
DCP1A, DDX6, DGCR8, DGKE, DGKG, DHX36, DHX57, DIS3, DLG3, DMD, DNAJC5, DOCK11, DPP6, DRP2, DZIP3, ELMOD2, EPHA3, EXD2, EXPH5, FAM117B, FAM120B, FAM120C, FNDC3A, FUBP1, GDAP1,
GOLM2, GPR173, GRIP1, GSTCD, IBTK, INPP1, IPO11, IPO8, JAK1, JMJD4, KIFAP3, LIN7A, LMAN1, LRCH2, LRRC9, MAML3, MARCHF6, MED14, MEG8, MID2, MIER1, MIGA1, MLH3, MORC3, MSL3,
MTREX, NALCN, NCOA1, NEDD4, NF2, NIPAL3, NMT1, NR3C2, NUP155, OGT, PAM, PAQR3, PCDH11X, PCDH11Y, PCDHB10, PCDHB9, PCDHGA1, PCDHGA11, PCDHGA2, PCDHGA4, PCDHGA9, PCDHGB1, PCNX4, PDIK1L, PDS5B,
PHF6, PIGN, PKD2, PNMA8A, PNN, POGZ, PPFIA2, PPP4R3B, PRPF4, RAB11FIP2, RAB27A, RABGAP1, RAD50, RBBP5, RC3H2, RELCH, RESF1, RIMBP2, RMND1, ROBO1, RP2, SAP130, SBF2, SCAPER, SERAC1,
SIRT1, SLC35A3, SLC4A7, SLC9A6, SLCO4C1, SLITRK4, SMARCA2, SMC2, SNX19, STAM2, STAT5B, STIM1, STX16, STXBP5, SUGP2, SYN3, TACC2, TARDBP, TET2, TGS1, TMED8, TMEM106B, TMTC1, TOP2B, TRPC1,
TTI1, UBE3C, USP47, VLDLR, WDR35, WDR59, WDR7, XPOT, YOD1, ZC3H14, ZDHHC2, ZFP92, ZFR, ZFX, ZMYM2, ZNF136, ZNF23, ZNF266, ZNF287, ZNF333, ZNF354C, ZNF551, ZNF561, ZNF562, ZNF654,
ZNF827, ZNF879, ZNF880, ZSWIM3

Set: Striatum RNA M46 Module (Brown4) PMID26900923
Study: PMID:26900923
